# Dorzolamide (hydrochloride)_NCI-H2347

Organism: Homo sapiens
Source: Harmonizome dataset Tahoe Therapeutics Tahoe 100M Perturbation Atlas
Set type: drug perturbation
Association: gene-drug perturbation associations by differential expression of gene following drug perturbation
Measurement: gene expression by RNA-seq

Dorzolamide (hydrochloride) perturbation in NCI-H2347 cell line (Tahoe Therapeutics)

Increased expression (100):
ITGA2 HSP90AA1 TMSB10 TMSB4X HSP90AB1 LAMB3 S100A6 IFI27 RPL4 POTEF SOX4 ZFP36L1 FBXO32 RBM25 MT2A BASP1 IGFBP3 CSTB RPS12 PRRC2C FTH1 JUP MYO6 FTL RAB11FIP1
SMURF1 TMF1 CALM2 ENO1 TOP2A IFITM1 RPL18 GOLGA4 TPI1 CBX3 ERRFI1 RACK1 HLA-A IFI6 RPS19 LMO7 GPX4 KRT7 CLDN4 NUCKS1 HMGN2 RRBP1 CDCP1 RPL30 TPM3
RPS2 LOC112694756 FAM3C GPRC5A EFNA5 RPL17-C18orf32 LMNA RPL12 HMGB2 RPL26 HMGA1 LY6E BZW1 AKAP9 DSPP RPL35 INPP4B ISG15 MACC1 TM4SF1 KDELR1 SET TXNIP VGLL3 SEMA3B
ACBD3 TMEM165 S100A11 ITCH MAP1B KRT19 HNRNPA1 LPP ABCA1 S100A9 MDK RPS3 RPL34 IFITM3 ERBIN PSME2 RPL37 PFN1 DUSP10 PTPN12 MAL2 KRT18 TUBB4B HDGF MAML2

Decreased expression (100):
HSPA5, GAPDH, FN1, HSP90B1, TPT1, RPS23, RHEB, RPS29, TSC22D2, ZFAND3, RPS25, ZSWIM6, UPP1, PTMA, ANXA2, CANX, ABTB2, ASH1L, UBC, NAMPT, PTK2, FNDC3B, RPL38, RPS10, MCL1,
IFRD1, RPS13, PARD3, RYBP, HSPA9, TBL1XR1, MAP4K5, PPP1R13B, UGDH, INTS6, POLR2A, RHOA, TFRC, CD55, AHNAK, SETD5, SAMD4A, EPS8, SQSTM1, USP3, RPS24, MARCHF6, UBR5, RPL7A, RLF,
VDAC1, TNFRSF10B, MKLN1, NAP1L4, IARS1, ARID4B, RBPJ, MXD1, HNRNPH1, IER3, PABPC1, RPL8, HNRNPA2B1, S100A10, DYRK1A, SMG7, FAM13A, FBXO11, NDRG1, QKI, SSBP2, GFPT1, CTBP2, RPL28, G2E3,
ANKRD11, FXR1, TMEM263, NEDD4L, GARS1, MAP4K4, EIF4A2, HNRNPU, CCNL1, NUMB, USP53, GNB1, NUFIP2, ABL2, MON2, APP, KDM3A, RHOBTB3, SLC25A36, PPP6R3, LRCH3, DHX15, CAVIN1, DDX3X, TRAF3
